# CPC013 PC3 24H-BRD-K09854848-10.0

Organism: Homo sapiens
Source: Enrichr library LINCS L1000 Chem Pert
Set type: genes differentially expressed after treatment with a drug or compound
Resource: https://clue.io/

Up-regulated or higher (52):
- ANK1 (ankyrin 1)
- ARHGAP19 (Rho GTPase activating protein 19)
- ARL6IP4 (ARF like GTPase 6 interacting protein 4)
- C5 (complement C5)
- C6orf62 (chromosome 6 open reading frame 62)
- CD93 (CD93 molecule)
- CEP104 (centrosomal protein 104)
- CNOT8 (CCR4-NOT transcription complex subunit 8)
- DISC1 (DISC1 scaffold protein)
- ELF5 (E74 like ETS transcription factor 5)
- GABBR2 (gamma-aminobutyric acid type B receptor subunit 2)
- GDI2 (GDP dissociation inhibitor 2)
- GTF2E2 (general transcription factor IIE subunit 2)
- GYG2 (glycogenin 2)
- H4C4 (H4 clustered histone 4)
- HEMK1 (HemK methyltransferase 1, mitochondrial release factors N(5)-glutamine)
- HNF4G (hepatocyte nuclear factor 4 gamma)
- HS2ST1 (heparan sulfate 2-O-sulfotransferase 1)
- IGF2R (insulin like growth factor 2 receptor)
- IGFBP1 (insulin like growth factor binding protein 1)
- IQCH (IQ motif containing H)
- LAMB4 (laminin subunit beta 4)
- LAMC3 (laminin subunit gamma 3)
- MRPL24 (mitochondrial ribosomal protein L24)
- NFIB (nuclear factor I B)
- NPEPL1 (aminopeptidase like 1)
- NRG1 (neuregulin 1)
- PCK2 (phosphoenolpyruvate carboxykinase 2, mitochondrial)
- PKLR (pyruvate kinase L/R)
- PPIB (peptidylprolyl isomerase B)
- PPID (peptidylprolyl isomerase D)
- PPP1R14B (protein phosphatase 1 regulatory inhibitor subunit 14B)
- PRX (periaxin)
- PTPN13 (protein tyrosine phosphatase non-receptor type 13)
- PTPRF (protein tyrosine phosphatase receptor type F)
- PTPRJ (protein tyrosine phosphatase receptor type J)
- REEP4 (receptor accessory protein 4)
- RETREG2 (reticulophagy regulator family member 2)
- RFPL2 (ret finger protein like 2)
- RPA1 (replication protein A1)
- RREB1 (ras responsive element binding protein 1)
- SERPINB13 (serpin family B member 13)
- SLC26A1 (solute carrier family 26 member 1)
- SRC (SRC proto-oncogene, non-receptor tyrosine kinase)
- TMT1A (thiol methyltransferase 1A)
- UBE2C (ubiquitin conjugating enzyme E2 C)
- UBQLN2 (ubiquilin 2)
- UTP14A (UTP14A small subunit processome component)
- ZFAND5 (zinc finger AN1-type containing 5)
- ZNF91 (zinc finger protein 91)
- ZNRF4 (zinc and ring finger 4)
- ZP2 (zona pellucida glycoprotein 2)

Down-regulated or lower (23):
ARPC2, ASGR2, ATG9A, ATP6V1D, C2, CCL18, CLEC4M, CMKLR1, DHRS2, EPHA3, GATA2, HIKESHI, INPP1, ITGA2B, JMJD6, MAPKAPK2, METRN, TMCO1, TSPAN3, ZNF451, ZSCAN2, ZSCAN5A, ZXDC
